Silenced gene: IDH3G
Species: Homo sapiens
Database: CM4AI KOLF21J CRISPRi Gene Perturbation Atlas, Harmonizome

Up-regulated genes (231):
ERVW-1, IRF4, FLI1, LBHD1, STAMBPL1, KLK2, CHRNB2, CRIM1, CD99L2, PTPN20, ANKRD18B, CEACAM20, C1QTNF7, LPA, SPINT3, ZC3H6, GUCY1A1, ANKRD35, CYP4B1, COMP, ZAR1L, TCAF2, ADGRG1, ZNF780A, S100B,
PRSS50, OTC, RLBP1, KL, PLXNA3, SNX25, FAM3D, R3HDML, PFN4, PDYN, SLC51A, GGTLC2, PDCD1LG2, CD33, PLCD4, COG6, RTKN, DQX1, CD160, PRF1, SLC10A6, SCPPPQ1, ZNF865, SLAIN1, C1orf141,
TPBGL, TREX2, RESP18, NTNG1, SBSN, SYN3, FMNL3, NOTUM, NUTM2B, PCDH11X, FRG2C, CTAGE15, PRG2, MAN1B1, MAP1LC3C, INSRR, SLC7A9, AASDH, FBXO39, TNFRSF6B, FABP12, SLC25A13, CBX5, TFF2, SLC9C2,
PBOV1, MAGED4, BFSP2, OPRL1, SLC6A12, EZH2, EHBP1L1, CFC1, PPL, DROSHA, CH25H, PAX3, ANXA13, BLOC1S1, ESYT3, POTEA, SLC5A7, ATP6V0D2, UBE2U, KRT80, ZNF503, CXCR5, B9D2, TMEM47, FNDC8,
TSC22D3, AIFM1, GH1, SPAG8, ANGPTL5, LCN10, NKD2, BLM, TBX21, NELL1, NFE2, HES3, CSF1R, BATF, PPP1R14C, ALDH3A1, PRSS55, GOLGA8J, PATE2, HAS3, C22orf31, WDR93, MAB21L2, TRPC5OS, KCNH4,
GADL1, GRAP2, C1QTNF1, PM20D2, OR10A2, FST, CLCNKB, LHB, TMPPE, INSM2, EGR2, PIN1, GCH1, SLC2A5, KCND2, TACC3, SNPH, PTCRA, KIF19, DRP2, CPB1, LY9, CRYBB2, IRF9, OR1C1,
OR52E4, GIP, IL17F, GPR52, REEP1, TNFSF8, TACR1, NKAIN1, AHCYL2, SLC7A1, MEIG1, TMPRSS13, POSTN, COQ2, OR2V1, CEP104, AP3M1, SLC26A7, SLC12A9, NRN1, TXNDC8, ASB12, WDR97, RNF224, PDCL2,
CFAP36, LRRC71, TSPAN1, FRY, FITM1, CD69, NGF, CYP4A22, TIGIT, CIITA, THAP6, SAA1, NPIPB9, THSD8, ESRRG, MYBPHL, RGMB, PENK, BAG6, MEPE, OAZ3, LYZL1, C8orf90, SPEM2, IHO1,
ERMARD, CASP8, ACKR3, DCSTAMP, HSD17B1, ZNF556, LRRD1, MUC20, DNAH5, TECRL, DRC1, BTNL8, IGIP, GPR26, NCR3, H2BC18, PHF13, ARL13A, ABCC12, BSPRY, TLR6, SIGLEC11, DOCK8, PRSS33, TMEM266,
LCNL1, SLC5A11, KRTAP5-2, OR4E2, LRRC31, MTMR6
